Organism: Homo sapiens
Source: Harmonizome dataset LINCS L1000 CMAP CRISPR Knockout Consensus Signatures
Set type: gene perturbation
Association: gene-gene associations by differential expression of gene A following perturbation of gene B
Measurement: gene expression by L1000 assay

Increased expression (250):
RPS4Y1 RTN2 CADM1 TENT5A COL15A1 KDM5D CCP110 PHACTR2 NIBAN1 SLC25A46 RPS6KA5 TBX3 TFF3 EPB41L4B SPATS2L GNG11 PCNA SDC2 MTCL1 CHGB MAP7 BEX1 TYMS AGR2 DUSP3
PCLAF POSTN RBPMS ATXN1 PLCB4 RFX5 DIO2 IKBKE LYZ FGF13 LIMCH1 ABCA1 HK2 ZMIZ1 PTPRN2 HACD3 TGFBI DCLK1 SH3BP4 FNDC3B NRCAM SNAP25 GNE EPB41L3 FOXF1
ASPH DNAJB6 DMXL2 EIF1AY PDE3B CXCL13 ACKR3 PDE8A ATP2A2 LSM5 EML4 SCARB2 CEP170 SCD5 KCNJ2 TOX3 SPEN IRS1 KBTBD11 GNAS IL6ST ARHGEF40 USP48 TCIM PKIA
COL4A5 HNMT REV3L LRIG1 NFIB HSPB8 GSN KLHL23 MDFIC DSC2 LYST CITED2 TNC STK39 SHTN1 MID1 MAF CXCL1 CCL19 ZCCHC2 CCL2 KCNS3 PPM1H TGM2 NREP
ME2 FYB1 ENTPD1 SLC2A10 GNAQ CPD HHEX DMD SVIL LMO3 ATP8A1 MAPK6 TBC1D8 ADAM9 MGLL SLC24A3 SLC27A2 NACC2 DYNLL1 RRS1 ARID4B ALDH1A3 ITPRID2 RIN2 CHD7
IRAK3 KIF14 CAB39 MTUS1 ARL6IP5 MYO1B CCL14 CTSH ADCY9 ADAMDEC1 CELF2 MARCKS PLOD2 GDE1 CTSC PCSK6 SLC25A13 CALD1 NFE2L3 NFE2L2 DHDDS RAD23B CPE SFRP1 ADARB1
ZBTB18 PLK2 CAPN6 ZMYND11 GABRE NBEA RELN MIR124-1HG DPP8 PTPRD LRP8 COTL1 TPD52 S100A10 RAI14 GALNT7 HDGFL3 PPARG PHF10 CD302 UNC13B MLLT3 GALNT12 PTCH1 TOB1
FNBP1 NSG2 MAN2A1 DDX3Y COL9A3 BIN2 KIF1B INPP5A OCA2 TACSTD2 MGP BICD2 CASQ2 KIF5B FXYD3 CRY1 CDS1 GOLM1 PTGER4 PGBD5 MET HSD17B6 BEX3 AGL NPTX1
DUSP10 DUSP5 NAV2 QKI CHKA AVL9 OLFM1 IL32 PAX6 CMAHP TBC1D9B ABCC1 HECA PNISR CCR1 ANKRD28 EXPH5 TTN FAM13B AACS LGR4 BTBD3 SYNJ1 FAM13A ARFGEF2
SYNJ2 RHOBTB3 TMED3 WAC CHN2 NNT SV2B CTNNAL1 JARID2 DST PCP4 SPR SPOCK1 KCTD14 AXL RTL8C HOXA10 LMO2 STC1 DACH1 DRAM1 NELL2 SORD PSMD10 PRKCB

Decreased expression (250):
KRT14, XIC, IGLL1, SNCA, KRT5, IGFBP2, MME, CHI3L1, MUC16, WT1, MDK, MSMO1, AEBP1, E2F2, SCGB2A1, EIF5A, VEGFA, PTN, MSLN, AREG, SMC1A, PITX3, NPIPB3, GJA1, KLK10,
BAMBI, BLVRB, SCNN1A, KLK5, CSTA, S100A2, COL11A1, TBX2, FOLR1, KLK6, INHBA, TCL1A, AHNAK2, RGCC, ESR1, BPHL, TUBB2A, GYPC, SERPINA1, ALDH5A1, PUF60, PCCB, PCSK1N, ID4, FTH1,
AQP1, CDC20, SLPI, PPBP, CD38, LCN2, ADD3, SPON1, KLK8, ABCG2, RGS4, PSMF1, MYH10, ZNF331, FOXO1, VPREB1, THBS2, FAM107A, PDGFRA, EIF2S3, GSTP1, CASP2, ETFB, ITGB4, KLK7,
BGN, HSPB1, INAVA, DYRK3, ALAS2, SCRG1, GAS6, SLC1A5, TUBB2B, DNTT, TTYH1, NT5E, EPB42, AHSP, GAS1, STEAP1, EPYC, FMO1, PRTN3, GRB7, SPRED2, HOXB2, GUK1, MAGT1, ADGRG2,
PRKD1, DMAC2L, TWIST1, SRPX, NUTF2, CLIC5, BBOX1, SERPINB9, NDUFB7, UFM1, IVNS1ABP, SLC67A1, HBD, NR0B1, HP, CYP4B1, ID3, ALB, BLNK, ELP5, APOA1, FDPS, ENPEP, DCN, CYBB,
HAS2, KRT17, TFR2, GPR137B, KLK11, KIFAP3, AMH, LRRC17, DPEP1, DEPP1, GYPA, BCL2L1, PCK1, CLIC3, RHOC, PHLDA2, AKAP12, ESM1, POLR2D, PSMD13, LINC00623, PRSS21, SCGB1D2, BCHE, COXFA4L2,
TM4SF4, GMPR, UROS, ALCAM, SIRT3, TPM2, PF4, UROD, SIRT5, BCR, PELI1, SERPINA3, CCN6, ENG, PDZK1, KRT15, CTSD, SPTA1, ZFP36L1, KLF5, APOBEC3G, COMP, CASP10, CP, GPX3,
IRF7, KRT19, CTBP2, PDZK1IP1, IFITM2, CLDN10, PRMT1, FGB, PINLYP, SOX17, HEATR1, HSP90B2P, ADIRF, GPR17, LTBP2, OXTR, NOL3, HAX1, KLRK1, ASCC2, TNFAIP6, SLIT1, NOSIP, METRN, SEMA5A,
HAPLN1, SLC6A8, EIF3G, RAD23A, RPS5, PRELP, LRRC15, EMX2, IFITM3, DOK5, OLFML3, GPX7, PHGDH, C3, OFD1, CBS, CIAO3, AMZ2, FGF9, G6PC1, UCHL1, UBE2M, COCH, MIA, GNG7,
DCXR, SERPINB5, UBA1, COPE, PHF11, ADH1B, KRT6A, IL1A, TP53I3, PAEP, ARSL, KLF2, CCDC81, MRPS16, GCH1, GPD1L, EEF1B2, NELFE, RFNG, GSTO1, ATP6V1B1, QRSL1, CA12, ISYNA1, ZBED2

Gene list: DSTYK
dual serine/threonine and tyrosine protein kinase. This gene encodes a dual serine/threonine and tyrosine protein kinase which is expressed in multiple tissues. It is thought to function as a regulator of cell death. Multiple transcript variants encoding different isoforms have been found for this gene. [provided by RefSeq, Dec 2008] (NCBI Entrez Gene Database, 25778)
Link: https://ncbi.nlm.nih.gov/gene/25778
